# Cabozantinib (S-malate)_BT-474

Organism: Homo sapiens
Source: Harmonizome dataset Tahoe Therapeutics Tahoe 100M Perturbation Atlas
Set type: drug perturbation
Association: gene-drug perturbation associations by differential expression of gene following drug perturbation
Measurement: gene expression by RNA-seq

Cabozantinib (S-malate) perturbation in BT-474 cell line (Tahoe Therapeutics)

Increased expression (100):
SRCIN1, TRPS1, ACACA, CATSPERB, ERBB2, PBX1, ZMYND8, FASN, SRRM2, CEP250, NFIA, ENAH, HMGCS1, PRLR, PRRC2B, EHMT1, IL1RAPL2, MSI2, ACSS2, HSPA8, SHANK2, NEDD4L, TC2N, SYNE2, LUC7L3,
VAV3, GSE1, SLC7A2, INPP4B, AGAP1, ELOVL5, PTK2, PSMD3, GMDS, LRBA, TBL1XR1, ALCAM, SLC12A2, KAZN, ANK3, HS6ST2, MLLT6, GRHL2, ST3GAL1, MYH9, SAMD12, HNRNPU, RBM47, ASPH, ANKRD11,
NCOA6, RABGAP1, DIP2C, LGALS12, RALGAPA2, KIF1A, RNF19A, YPEL2, CDK5RAP2, EEF1A1, HNRNPA2B1, PRRC2A, ATP8B1, TRAPPC9, SEPTIN11, ZHX2, CADPS2, ARHGEF38, LASP1, TNFAIP2, TTC6, HNRNPA1, SET, BCAS3, NF1,
DSCAM, ANKRD30A, PIK3R3, STARD3, MLPH, ABTB2, DENND1A, NAALADL2, DUSP16, STX16, PPP6R3, MACROD2, EXOC4, EFNA1, TPCN1, MED24, FADS2, SHROOM3, MUC6, SEC16A, PTPRK, DNAH14, CDK12, KMT2C, PUM2

Decreased expression (100):
MT2A, GAPDH, GPRC5A, YWHAB, HSPA5, ITGA2, NDRG1, RPS6KA3, SLC38A1, ITGA3, STAT1, CALM1, DOCK5, ABCC3, HSP90AA1, PARP14, FTH1, TSC22D2, CD55, MCL1, HLA-B, IFI6, MYL12B, ITGB1, RPL19,
TXNRD1, CDH15, GRB7, UGCG, LDHA, S100A9, MYL12A, AREG, S100A8, EGFR, TMSB10, ANXA2, ERO1A, PHLDB2, PDLIM5, RAB7A, GBE1, RABGEF1, IFIH1, RAB22A, SMYD3, CALM2, GLCCI1, RASA2, B2M,
CREB5, TPT1, PFDN4, RPS19, CEMIP, SYTL2, RPL12, CCND1, SP100, KDM2A, NRIP1, RPLP1, ARL6IP1, OSMR, TNFAIP8, PLSCR1, STK17A, S100A14, FNDC3A, KDM7A, S100A6, ANXA5, LPP, NABP1, HSP90B1,
VCL, RRBP1, ZNFX1, ZBTB20, LMNA, NPC1, PTMA, LOC102724023, TPM4, TNIK, S100P, LMO7, SERPINA3, SERPINB4, ANKRD36C, SERPINB3, MYO1D, KIAA1217, CCNI, TMEM45B, DDX60L, ID1, SOS2, IFIT2, ACTG1
